Ralimetinib dimesylate_HOP62
Homo sapiens, Harmonizome dataset Tahoe Therapeutics Tahoe 100M Perturbation Atlas

Ralimetinib dimesylate perturbation in HOP62 cell line (Tahoe Therapeutics)

Set type: drug perturbation
Association: gene-drug perturbation associations by differential expression of gene following drug perturbation
Measurement: gene expression by RNA-seq

Increased expression (100):
FNDC3B, HSP90AB1, DCBLD2, ELL2, RTN4, UACA, SPARC, SPAG9, TOP2A, SETD5, KLF7, LDHA, VCL, MAP4K4, KPNA4, TPX2, CAPRIN2, SPRED1, CD109, NUP58, PRELID2, KLF6, CD44, TXNIP, HIF1A,
ITGB1, SLC20A1, NECTIN2, ZNF292, PTPN1, RB1CC1, USP3, ZNF148, STRN3, DNMBP, MIS18BP1, ECT2, HP1BP3, YWHAZ, CLEC1B, NR1D2, PKM, NFAT5, PTPN12, CHD1, METTL15, PPP1R12A, SSBP2, MATR3, SBF2,
TIMP1, OGA, NPTN, KIF18A, LPIN2, LCOR, RNF19A, LCORL, TENT4A, TM9SF3, PLAUR, SKIC3, DOT1L, TGFBR2, MBNL1, WDR26, SPRED2, CCNL1, TMEM39A, PNISR, GALNT2, MIER1, ANLN, VAPA, SYNCRIP,
MAP3K2, ETNK1, RAD21, CLTC, LAMP2, EIF5, NDUFV2, FBXL5, CKAP2, EYA1, RAB8B, WDR45B, CBFA2T2, GPCPD1, EDIL3, TFG, TENT5A, SGO2, KIF11, ABI1, CDK19, RASA2, ACTR3, HELZ, TENM2

Decreased expression (100):
COL5A1 KCNMA1 VIM HSP90B1 CDH13 SIPA1L3 NDRG1 CXCL8 FN1 HSPA5 GAPDH NAV1 TPT1 ASPH MYO10 IGF2 MAML3 COL6A1 EXT1 LAMB3 RAI14 GRB10 HMGA2 PFKFB4 IGFBP3
ACTG1 RPS6 AFF3 AGAP1 ADM MMP12 CLMP P4HB GBE1 COL6A3 JARID2 APBB2 AHNAK AKAP12 TM4SF1 ANKRD11 ARHGAP22 FRMD4A GOLGB1 FMN1 TNS1 DIAPH2 RPLP1 LIMS1 WSB1
COL6A2 ITPR1 COL7A1 BTG1 COL1A1 DTNA MT1E ATXN1 PITPNC1 BACE2 RPL35A CANX TGFB1 LIMCH1 ZMYND8 HLA-B RBMS3 CCND1 SPOCK1 ABCA1 CAVIN1 TANC2 RPL34 SQSTM1 IL11
RUNX1 RASA3 GNB1 RRBP1 PTK2 P4HA1 TAS2R14 C2CD2 EGFR TRIO HM13 ERGIC1 SEMA4B ZNF638 TPM1 F3 VEGFA ANXA2 INHBA NAV2 ITPR2 PCBP3 IER3 PDE10A SLC25A37
